Organism: Mus musculus
Source: Enrichr library Gene Perturbations from GEO
Set type: genes differentially expressed after knockdown, knockout, mutation or overexpression of the named gene
Resource: http://www.ncbi.nlm.nih.gov/geo/

Up-regulated or higher (256):
AI506816, Shisa4, Eps8, Tmem267, Acat3, Scaf1, Grik1, Mex3b, Gm8801, Ca8, Cxcr4, Slc35c1, Actl7b, Selplg, 9230110I02Rik, Gm3150, Vgf, Zfp1006, 2310029O18Rik, Ccl21a, Lect2, Fgfr3, Arv1, D11Ertd80e, Max,
3110039C02Rik, Agtr1a, 6330415B21Rik, Alkbh3os1, Lmtk2, Wtap, Ptprf, Kcnf1, GM19576, Hba-a2, Zfp948, Spata31f1b, H3c7, Neurod6, Xlr3b, Rps6, 9230116N13Rik, Isg20, Gm14168, 4930578M01Rik, 2010315B03Rik, 1700016A09Rik, Mtmr7, Lrif1, Myo7a,
Zc2hc1b, 2900097C17RIK, Kbtbd8, Bach2, Tfg, Rian, Lactb, Kantr, Aplnr, Dmrt2, Akp3, Suox, D5Ertd255e, D4Ertd76e, LOC548102, Asb9, Eml2, Zfp710, Imp4, Orai3, Tmem94, Rai1, Hoxc9, C1ql3, Zfp40,
Zbtb8a, Mex3d, Bcl6, 2610011E03Rik, GM20120, Arhgap33, Atp2b2, Tekt2, Pak4, Islr2, Ascl1, Cwc22, Gm19784, Zfp62, Lrrc58, Fam81a, 6720475J19Rik, 4633401B06Rik, Kif1a, Crlf2, H2bc4, Ccl28, Gm3893, Wnt7b, Postn,
H3c4, Pak6, Mcpt-ps1, Baiap2l1, Rnf130, H2-D1, Fam43a, Fbxo11, Prdm8, Sash3, C030014I23Rik, Chac1, Tead3, Acsf3, Fam241a, Mthfsl, Zfp229, Als2, A130019P10Rik, GM20309, Sofu1, Mmp16, Jmjd7, Cbs, Satb2,
Pnpt1, Zfp146, Mat2b, Defb11, Ccdc112, Tmsb15l, Tuba3a, Cdh11, Brd10, GM19974, Il17b, 8030445P17Rik, F630007L15Rik, LOC552873, Nptx1, Alas2, Gpatch2l, Zfp583, Gpr17, Tlr9, 4930519A11Rik, 4930578G10Rik, B930068K11Rik, Zfp760, GM19550,
Nwd1, 9030419F21Rik, Wsb1, Smoc2, 1700129C05Rik, Mmp10, Zbtb9, B230214O09Rik, D5Buc30e, Zfp712, Ccdc169, Rhox4e, H2-K1, Lrrc4b, Pirb, Nqo1, Hbb-b2, Pkdcc, Pttg1, Nupr1, Acp7, Psmd6, Snhg14, Stk32c, 2610021A01Rik,
Klk1b21, GM4250, Smim5, Slc7a3, Csgalnact2, Rsph3b, Gm2606, 6330407A03Rik, Fst, 4930445K14Rik, Mettl23, AI605517, Gm2192, Ppp1r10, Efhd2, Tec, Mirg, C77614, 4833420G17Rik, Map2, Ttc36, Ptx4, Pcdha10, Lonrf1, Gprc5b,
Gpr6, GM16707, Lztfl1, Cd19, 9130024F11Rik, Klhl42, Slc22a29, 3930401B19Rik, Tff1, Sesn2, Gnb1, Rgs5, Prr15l, Gm3892, Aif1, Gm6030, Zfp647, AI314760, Sfxn4, Rgcc, Npas2, Zfp386, Mir9-2hg, DXErtd242e, Hbb-b1,
Simc1, Trpc5, Fto, Gm19579, Bhlhe22, Met, Robo2, Mn1, Egr3, Limd1, Tspan32, A730073F16RIK, 9530059O14Rik, Abcb10, Zfp945, 6820402I19Rik, 9130022E09, Ino80, Il36b, Raver1, Hsf2bp, Drc5, Nrgn, Lce3c, Copg2,
Gm9873, Actl6b, Nhsl3, Ccdc59, Alkbh8, Mir124a-1hg

Down-regulated or lower (342):
1110050P16Rik, 1700023H06Rik, 1700056N10Rik, 1700085D22Rik, 2310039F13Rik, 2610027H17Rik, 2610303G11Rik, 2810038L03Rik, 2810043O03Rik, 2810405F15Rik, 3010003L21Rik, 3100003M19Rik, 4432414F05Rik, 4832406H04Rik, 4930571B16Rik, 4930579G24Rik, 4930588G05Rik, 4932441J04Rik, 5031426D15Rik, 5830469G19Rik, 5930433N17Rik, 6030451C04Rik, 6430537I21Rik, 6430590A07Rik, 6430706D22Rik,
6720462K09Rik, 8430429K09Rik, 9030601B04Rik, 9430015G10Rik, 9430098F02Rik, A130064L14RIK, A330076H08Rik, A430033K04Rik, A430108G06Rik, A530058O07Rik, A630052C17Rik, AA388235, Abcc4, Abhd6, Abitram, Ablim3, Adat2, Adm, Agpat1, Ahsp, AI131651, AI448984, AI449212, AI451250, AI503301,
AI836737, AI956758, Aifm3, Ajuba, Alox5ap, Ankrd34b, Ankrd37, Ankrd49, Ankrd63, Aox4, Ap4m1, Apex2, Apold1, Arpin, Asb4, Asb5, Atp10d, Atpsckmt, Aurkaip1, Avp, AY512938, B230216N24Rik, B230354K17Rik, B830012L14Rik, B930053N05Rik,
B9d1, Bambi-ps1, Banp, BB182297, C230011H18Rik, C79468, C920006O11Rik, Ca15, Camk2n1, Cap2, Ccna2, Ccpg1, Cd1d1, Cdh15, Cdk2ap2, Cdkn1a, Cenps, Cep63, Cerox1, Chchd5, Chd7, Cldn34c1, Clec10a, Clk4, Clybl,
Cntnap2, Cox7a1, Crabp1, Cthrc1, Cyp39a1, D19Ertd409e, D1Ertd448e, Dedd2, Dleu2, Dlx6, Dlx6os2, Dnaaf10, Dnai3, Dph7, Dppa5a, Drd2, Dubr, Dync1li1, Dynlrb2, Dynlt1a, E130002L11Rik, Egr1, Ehd4, Emsy, Enkur,
Ercc6, Ermardl1, Etv1, Fbxl12, Fgd5, Fggy, Fign, Flywch2, Fn3krp, Foxa1, Foxp2, Gabrg3, Gadd45g, Gbp3, Gbx2, Gdpd3, Galt, Gins1, Glo1, Gm10710, Gm12371, Gm19345, Gm20735, Gm4988, Gm9790,
Gng8, Gpc3, Gxylt2, H1f8, H2-T11-ps, H2-T13, Hapstr2, Haus3, Hddc3, Hmgcll1, Hp1bp3, Hyi, Ifit2, Ift122, Ift20, Igf2bp2, Ing2, Insyn2b, Isl1, Itih5, Jkamp, Jpt2, Kcnj13, Kcnj8, Kcnq3,
Kctd16, Kdelr2, Klf4, Klf9, Klrb1c, Kmt2a, Kpna4, Krt222, Lhfpl3, Lhx9, LOC100505027, LOC552902, LOC552908, Lratd1, Lsm11, Lsm12, Luc7l, Magi1, Mal2, Mamdc2, Marchf11, Matcap2, Me3, Mettl28, Mettl8,
Mid1, Mns1, Mospd3, Mpzl2, Mrap2, Mrps27, Mtif2, Mtrf1l, Myb, Narf, Nat9, Ncapd2, Nefh, Nek3, Neurod1, Nlgn3, Nsg2, Nudt19, Nudt21, Nvl, Nxph2, Oard1, Olfm4, Olfml3, Ooep,
Mia, Otx2, Ovgp1, P2ry12, P4ha1, Pabpc1, Pacrg, Paip1, Pakap, Pamr1, Pbk, Pcbd1, Pcdhb4, Pcdhgc4, Pdgfrl, Pdpk1, Pdzph1, Phf21b, Pierce2, Pigbos1, Pigo, Pisd-ps1, Pisd-ps3, Pitpnc1, Plekhb1,
Plvap, Polr2m, Pop4, Ppm1m, Prkx, Prnd, Prox1os, Ptov1, Pwwp3b, Rab30, Rad1, Raph1, Rbms3, Resp18, Rgs8, Riiad1, Rpp25, S100a16, S100a8, S100a9, S100pbp, Sbsn, Scnm1, Serac1, Sft2d3,
Sh2d5, Shox2, Slc16a6, Slc18a2, Slc22a21, Slc25a32, Slc26a6, Slc2a1, Snhg1, Snhg3, Sobp, Sox2ot, Spa17, Spaca1, Spin4, Srsf10, Ssbp2, St7, Sulf1, Sycp3, Syt13, Sytl2, Taf1a, Tasor, Tcf7l2,
Tcim, Tfap2d, Thg1l, Thnsl1, Tial1, Tmem181b-ps, Tmem181c-ps, Tmem182, Tmem232, Tmem245, Tmem87a, Tmppe, Tnr, Ttc27, Txnip, Tyms, Upf3b, Uqcr10, Usf1, Ushbp1, Uvrag, Vps52, Vwf, Wnt2b, Rad51,
Zbtb12, Zc3h11a, Zfhx3, Zfhx4, Zfp326, Zfp33b, Zfp521, Zfp612, Zfp748, Zfp811, Zfp983, Zic1, Zic3, Zic4, Zic5, Zim1, Zmat4

Gene list: Pafah1b1 KD mouse GSE35366 sample 1618
Study: GSE35366
